# BRD-K14618467_-666_HEPG2_6.0_h_10.0_um

Organism: Homo sapiens
Source: Harmonizome dataset LINCS L1000 CMAP Signatures of Differentially Expressed Genes for Small Molecules
Set type: small molecule perturbation
Association: gene-small molecule associations by differential expression of gene following small molecule perturbation
Measurement: gene expression by L1000 assay

Increased expression (129):
- 1060P11.3
- ADIRF (adipogenesis regulatory factor)
- ANXA1 (annexin A1)
- AREG (amphiregulin)
- ARID4B (AT-rich interaction domain 4B)
- ARPP19 (cAMP regulated phosphoprotein 19)
- ATF3 (activating transcription factor 3)
- BHLHE40 (basic helix-loop-helix family member e40)
- BTG2 (BTG anti-proliferation factor 2)
- CASP1 (caspase 1)
- CASP10 (caspase 10)
- CAST (calpastatin)
- CAV1 (caveolin 1)
- CCNL1 (cyclin L1)
- CD9 (CD9 molecule)
- CDC42EP3 (CDC42 effector protein 3)
- CEBPD (CCAAT enhancer binding protein delta)
- CEBPG (CCAAT enhancer binding protein gamma)
- CFD (complement factor D)
- CHI3L1 (chitinase 3 like 1)
- CLC (Charcot-Leyden crystal galectin)
- CLCA4 (chloride channel accessory 4)
- CLEC11A (C-type lectin domain containing 11A)
- CLEC2B (C-type lectin domain family 2 member B)
- COL6A2 (collagen type VI alpha 2 chain)
- COLEC12 (collectin subfamily member 12)
- CRABP1 (cellular retinoic acid binding protein 1)
- CXCL14 (C-X-C motif chemokine ligand 14)
- CXCL8 (C-X-C motif chemokine ligand 8)
- CXCL9 (C-X-C motif chemokine ligand 9)
- DDIT3 (DNA damage inducible transcript 3)
- DNAJB9 (DnaJ heat shock protein family (Hsp40) member B9)
- DUSP2 (dual specificity phosphatase 2)
- EGR1 (early growth response 1)
- EGR3 (early growth response 3)
- ELANE (elastase, neutrophil expressed)
- EMP1 (epithelial membrane protein 1)
- EMP3 (epithelial membrane protein 3 (MAM blood group))
- EPB41L3 (erythrocyte membrane protein band 4.1 like 3)
- EREG (epiregulin)
- FAM171A1 (family with sequence similarity 171 member A1)
- FASTKD5 (FASTK mitochondrial RNA regulator 5)
- FBXL12 (F-box and leucine rich repeat protein 12)
- FOS (Fos proto-oncogene, AP-1 transcription factor subunit)
- FOSB (FosB proto-oncogene, AP-1 transcription factor subunit)
- FOSL1 (FOS like 1, AP-1 transcription factor subunit)
- FOXC1 (forkhead box C1)
- FRZB (frizzled related protein)
- GADD45A (growth arrest and DNA damage inducible alpha)
- GADD45B (growth arrest and DNA damage inducible beta)
- GEM (GTP binding protein overexpressed in skeletal muscle)
- GPM6B (glycoprotein M6B)
- GULP1 (GULP PTB domain containing engulfment adaptor 1)
- H1-2 (H1.2 linker histone, cluster member)
- H2BC5 (H2B clustered histone 5)
- HBB (hemoglobin subunit beta)
- HDAC9 (histone deacetylase 9)
- HES1 (hes family bHLH transcription factor 1)
- HOXA5 (homeobox A5)
- HOXB2 (homeobox B2)
- HSPA6 (heat shock protein family A (Hsp70) member 6)
- ID1 (inhibitor of DNA binding 1)
- ID4 (inhibitor of DNA binding 4)
- IDO1 (indoleamine 2,3-dioxygenase 1)
- IER3 (immediate early response 3)
- IER5 (immediate early response 5)
- IFRD1 (interferon related developmental regulator 1)
- IL1R1 (interleukin 1 receptor type 1)
- IRS2 (insulin receptor substrate 2)
- ITGA4 (integrin subunit alpha 4)
- JUNB (JunB proto-oncogene, AP-1 transcription factor subunit)
- KLF10 (KLF transcription factor 10)
- KLHL21 (kelch like family member 21)
- LPAR6 (lysophosphatidic acid receptor 6)
- LUM (lumican)
- MAFB (MAF bZIP transcription factor B)
- MAFF (MAF bZIP transcription factor F)
- MCL1 (MCL1 apoptosis regulator, BCL2 family member)
- MEIS2 (Meis homeobox 2)
- MIR22HG (MIR22 host gene)
- MS4A3 (membrane spanning 4-domains A3)
- MT1E (metallothionein 1E)
- MT1M (metallothionein 1M)
- NFIL3 (nuclear factor, interleukin 3 regulated)
- NR4A1 (nuclear receptor subfamily 4 group A member 1)
- NR4A2 (nuclear receptor subfamily 4 group A member 2)
- NR4A3 (nuclear receptor subfamily 4 group A member 3)
- NXF1 (nuclear RNA export factor 1)
- OSER1 (oxidative stress responsive serine rich 1)
- PEG3 (paternally expressed 3)
- PER2 (period circadian regulator 2)
- PPP1R15A (protein phosphatase 1 regulatory subunit 15A)
- PTGER4 (prostaglandin E receptor 4)
- PTN (pleiotrophin)
- RBM15 (RNA binding motif protein 15)
- RND3 (Rho family GTPase 3)
- RNF139 (ring finger protein 139)
- RRAGD (Ras related GTP binding D)
- RSRC2 (arginine and serine rich coiled-coil 2)
- RYBP (RING1 and YY1 binding protein)
- S100A10 (S100 calcium binding protein A10)
- S100A8 (S100 calcium binding protein A8)
- SCG2 (secretogranin II)
- SELENOP (selenoprotein P)
- SIK1 (salt inducible kinase 1)
- SNAI2 (snail family transcriptional repressor 2)
- SOX9 (SRY-box transcription factor 9)
- SPARCL1 (SPARC like 1)
- SPRY2 (sprouty RTK signaling antagonist 2)
- SRGN (serglycin)
- SST (somatostatin)
- STK17B (serine/threonine kinase 17b)
- TBX2 (T-box transcription factor 2)
- TFPI2 (tissue factor pathway inhibitor 2)
- TIPARP (TCDD inducible poly(ADP-ribose) polymerase)
- TMEM255A (transmembrane protein 255A)
- TOP1 (DNA topoisomerase I)
- TRIB1 (tribbles pseudokinase 1)
- TRIM36 (tripartite motif containing 36)
- TSC22D2 (TSC22 domain family member 2)
- VEGFA (vascular endothelial growth factor A)
- XIST (X inactive specific transcript)
- ZBTB10 (zinc finger and BTB domain containing 10)
- ZFP36 (ZFP36 zinc finger CCCH-type)
- ZNF264 (zinc finger protein 264)
- ZNF331 (zinc finger protein 331)
- ZNF586 (zinc finger protein 586)
- ZNF91 (zinc finger protein 91)
- ZSCAN18 (zinc finger and SCAN domain containing 18)

Decreased expression (93):
- TPM1 (tropomyosin 1)
- CTSB (cathepsin B)
- VAPB (VAMP associated protein B and C)
- IKZF1 (IKAROS family zinc finger 1)
- SMCO4 (single-pass membrane protein with coiled-coil domains 4)
- PROM1 (prominin 1)
- TUBB (tubulin beta class I)
- CD36 (CD36 molecule (CD36 blood group))
- QKI (QKI, KH domain containing RNA binding)
- MACF1 (microtubule actin crosslinking factor 1)
- TMPO (thymopoietin)
- GALNT10 (polypeptide N-acetylgalactosaminyltransferase 10)
- MTCH2 (mitochondrial carrier 2)
- HSD17B4 (hydroxysteroid 17-beta dehydrogenase 4)
- MAGEA6 (MAGE family member A6)
- NAP1L1 (nucleosome assembly protein 1 like 1)
- PARP1 (poly(ADP-ribose) polymerase 1)
- IFITM2 (interferon induced transmembrane protein 2)
- ANXA7 (annexin A7)
- MAN1A1 (mannosidase alpha class 1A member 1)
- CPNE3 (copine 3)
- ADAM10 (ADAM metallopeptidase domain 10)
- DPYSL2 (dihydropyrimidinase like 2)
- HS2ST1 (heparan sulfate 2-O-sulfotransferase 1)
- TFRC (transferrin receptor)
- CLCN3 (Cl-/H+ antiporter 3)
- PROS1 (protein S)
- CEMIP2 (cell migration inducing hyaluronidase 2)
- IARS2 (isoleucyl-tRNA synthetase 2, mitochondrial)
- WFDC2 (WAP four-disulfide core domain 2)
- LYPLA1 (lysophospholipase 1)
- ERBB3 (erb-b2 receptor tyrosine kinase 3)
- CMAHP (cytidine monophospho-N-acetylneuraminic acid hydroxylase, pseudogene)
- IL32 (interleukin 32)
- MAGEA3 (MAGE family member A3)
- NREP (neuronal regeneration related protein)
- SORL1 (sortilin related receptor 1)
- PDIA4 (protein disulfide isomerase family A member 4)
- RBBP4 (RB binding protein 4, chromatin remodeling factor)
- PGK1 (phosphoglycerate kinase 1)
- PAICS (phosphoribosylaminoimidazole carboxylase and phosphoribosylaminoimidazolesuccinocarboxamide synthase)
- TYMS (thymidylate synthetase)
- LPGAT1 (lysophosphatidylglycerol acyltransferase 1)
- LTF (lactotransferrin)
- PKM (pyruvate kinase M1/2)
- ABCB6 (ATP binding cassette subfamily B member 6 (LAN blood group))
- HLA-DQA1 (major histocompatibility complex, class II, DQ alpha 1)
- ANXA3 (annexin A3)
- GLB1 (galactosidase beta 1)
- PXDN (peroxidasin)
- LBR (lamin B receptor)
- NCBP2 (nuclear cap binding protein subunit 2)
- CANX (calnexin)
- SLC16A3 (solute carrier family 16 member 3)
- SPTBN1 (spectrin beta, non-erythrocytic 1)
- TBL1XR1 (TBL1X/Y related 1)
- SKP2 (S-phase kinase associated protein 2)
- DHRS2 (dehydrogenase/reductase 2)
- CALR (calreticulin)
- PIP (prolactin induced protein)
- RHOBTB3 (Rho related BTB domain containing 3)
- ALOX5 (arachidonate 5-lipoxygenase)
- POLG2 (DNA polymerase gamma 2, accessory subunit)
- TTC3 (tetratricopeptide repeat domain 3)
- PLAAT3 (phospholipase A and acyltransferase 3)
- MICAL2 (microtubule associated monooxygenase, calponin and LIM domain containing 2)
- EPRS1 (glutamyl-prolyl-tRNA synthetase 1)
- BST2 (bone marrow stromal cell antigen 2)
- ALCAM (activated leukocyte cell adhesion molecule)
- VCAN (versican)
- CAPRIN1 (cell cycle associated protein 1)
- POLE2 (DNA polymerase epsilon 2, accessory subunit)
- HAUS4 (HAUS augmin like complex subunit 4)
- TP53 (tumor protein p53)
- BRCA1 (BRCA1 DNA repair associated)
- RPA1 (replication protein A1)
- SET (SET nuclear proto-oncogene)
- MET (MET proto-oncogene, receptor tyrosine kinase)
- EIF2S3 (eukaryotic translation initiation factor 2 subunit gamma)
- TBP (TATA-box binding protein)
- IGHM (immunoglobulin heavy constant mu)
- PSPH (phosphoserine phosphatase)
- ARPC5 (actin related protein 2/3 complex subunit 5)
- PCM1 (pericentriolar material 1)
- PARP2 (poly(ADP-ribose) polymerase 2)
- DDX3Y (DEAD-box helicase 3 Y-linked)
- USO1 (USO1 vesicle transport factor)
- TOP2A (DNA topoisomerase II alpha)
- ABLIM1 (actin binding LIM protein 1)
- ASPH (aspartate beta-hydroxylase)
- CTSH (cathepsin H)
- RBPMS (RNA binding protein, mRNA processing factor)
- HSPD1 (heat shock protein family D (Hsp60) member 1)
